Organism: Homo sapiens
Source: Enrichr library LINCS L1000 Chem Pert
Set type: genes differentially expressed after treatment with a drug or compound
Resource: https://clue.io/

Up-regulated or higher (70):
- CRH (corticotropin releasing hormone)
- FBXO24 (F-box protein 24)
- PIK3R3 (phosphoinositide-3-kinase regulatory subunit 3)
- TAF7L (TATA-box binding protein associated factor 7 like)
- C2CD2L (C2CD2 like)
- CA5BP1 (carbonic anhydrase 5B pseudogene 1)
- VCAM1 (vascular cell adhesion molecule 1)
- GTF2H3 (general transcription factor IIH subunit 3)
- CAPN6 (calpain 6)
- GCLC (glutamate-cysteine ligase catalytic subunit)
- CALCRL (calcitonin receptor like receptor)
- BBIP1 (BBSome interacting protein 1)
- BAX (BCL2 associated X, apoptosis regulator)
- FAM182B (family with sequence similarity 182 member B)
- CCDC144A (coiled-coil domain containing 144A)
- LIMCH1 (LIM and calponin homology domains 1)
- ANGEL2 (angel homolog 2)
- CHRDL1 (chordin like 1)
- JAG2 (jagged canonical Notch ligand 2)
- AKR1C2 (aldo-keto reductase family 1 member C2)
- HNRNPA3 (heterogeneous nuclear ribonucleoprotein A3)
- IDH3B (isocitrate dehydrogenase (NAD(+)) 3 non-catalytic subunit beta)
- ITCH (itchy E3 ubiquitin protein ligase)
- C9ORF38
- KAZN (kazrin, periplakin interacting protein)
- DNMT3L (DNA methyltransferase 3 like)
- HSPH1 (heat shock protein family H (Hsp110) member 1)
- ECPAS (Ecm29 proteasome adaptor and scaffold)
- TBC1D9B (TBC1 domain family member 9B)
- AQP4 (aquaporin 4)
- TCP11L1 (t-complex 11 like 1)
- CACNA1D (calcium voltage-gated channel subunit alpha1 D)
- AOX1 (aldehyde oxidase 1)
- CCNA1 (cyclin A1)
- EMG1 (EMG1 N1-specific pseudouridine methyltransferase)
- CCL8 (C-C motif chemokine ligand 8)
- CORO1A (coronin 1A)
- PLS1 (plastin 1)
- CDKN2A (cyclin dependent kinase inhibitor 2A)
- CASQ2 (calsequestrin 2)
- MTHFD2 (methylenetetrahydrofolate dehydrogenase (NADP+ dependent) 2, methenyltetrahydrofolate cyclohydrolase)
- KATNA1 (katanin catalytic subunit A1)
- KIAA0319L (KIAA0319 like)
- CREBL2 (cAMP responsive element binding protein like 2)
- FKBP3 (FKBP prolyl isomerase 3)
- ATP6V0A2 (ATPase H+ transporting V0 subunit a2)
- P4HTM (prolyl 4-hydroxylase, transmembrane)
- IGHM (immunoglobulin heavy constant mu)
- ANKRA2 (ankyrin repeat family A member 2)
- PSG3 (pregnancy specific beta-1-glycoprotein 3)
- ZC3H7B (zinc finger CCCH-type containing 7B)
- TCF20 (transcription factor 20)
- APLP1 (amyloid beta precursor like protein 1)
- DNAH3 (dynein axonemal heavy chain 3)
- APBA1 (amyloid beta precursor protein binding family A member 1)
- CSAD (cysteine sulfinic acid decarboxylase)
- COL6A3 (collagen type VI alpha 3 chain)
- CS (citrate synthase)
- CFH (complement factor H)
- MELK (maternal embryonic leucine zipper kinase)
- POGLUT2 (protein O-glucosyltransferase 2)
- JUN (Jun proto-oncogene, AP-1 transcription factor subunit)
- CCKBR (cholecystokinin B receptor)
- TFCP2 (transcription factor CP2)
- DST (dystonin)
- MARS1 (methionyl-tRNA synthetase 1)
- TAF9B (TATA-box binding protein associated factor 9b)
- PLPBP (pyridoxal phosphate binding protein)
- DSN1 (DSN1 component of MIS12 kinetochore complex)
- CAMK2B (calcium/calmodulin dependent protein kinase II beta)

Down-regulated or lower (76):
FTSJ1 GHITM BLK ALMS1 DAXX SGF29 CDH4 ACSBG1 BCR H3C8 FAM149B1 CASP3 SLC25A16 LPGAT1 GNPDA1 CDK5RAP3 BBS7 BAHCC1 CLN3 ATP6V1D AASDHPPT FDFT1 CCDC15 ASGR1 NRAS
HLA-DMA CSPG5 GPAA1 TMCO1 JMJD6 AKTIP EPB41L1 XBP1 TSPAN4 CDKN1C CD81 EYA2 EP300 CISD1 KCTD5 METTL4 DMAC2L ADM STAT5B BTBD3 DEGS1 NUSAP1 BMP4 AGER FOXF1
BMP6 MTCL1 RECK ACTR2 CD207 ANKRD12 SH3BP5 ATP2C1 DNAJC4 CCDC81 NMT1 METRN ERLIN1 TMEM258 ARHGAP25 MAPKAPK2 EHMT1 DDX3X PHKB PRR15L RAC2 CDHR1 ALX3 EDA B3GALT1
BHLHE40

Gene list: CPC014 A549 6H-s1095-10.0
